Organism: Homo sapiens
Source: Harmonizome dataset LINCS L1000 CMAP Signatures of Differentially Expressed Genes for Small Molecules
Set type: small molecule perturbation
Association: gene-small molecule associations by differential expression of gene following small molecule perturbation
Measurement: gene expression by L1000 assay

Increased expression (46):
CD24, TENT5A, TFF1, CEACAM6, RPS27L, CCND1, S100A8, ZW10, MLANA, HES1, BEX1, PKM, CYFIP2, 1060P11.3, FN1, OLFM1, TPD52L1, QPCT, LTA4H, CDH1, CDH3, IGFBP5, DDB2, ZMAT3, PTCH1,
CD200, LTBP2, ST6GALNAC2, S100A10, BAG1, FEZ1, TRIB2, GPC3, DCT, POSTN, YTHDF1, PRODH, NTS, AKR1C3, TMEM97, TRIM22, PPOX, NEFL, AUTS2, CDKN1A, MET

Decreased expression (29):
NSDHL IL6ST DPP4 C1R NEAT1 SYPL1 TBX3 HAT1 PCSK6 FMO5 MME MYBPC1 DPT TF FHL1 PDGFRA PLEKHM1 GAS1 DCN ENPP2 MAP7 MT1E IL13RA2 OSMR BAD
FGFR2 PLA2G2A MT1F AGTR1

Set: BRD-K83963101_MLN-8054_A375_24_h_0.04_um
